PROKR1 knockdown 96h HT29
Homo sapiens, Enrichr library L1000 Kinase and GPCR Perturbations

Set type: genes differentially expressed after knockdown, knockout, mutation or overexpression of the named gene
Resource: https://clue.io/

Up-regulated or higher (300):
ACTB, ADAM22, ADIPOR1, ADORA1, AKAP1, AKAP11, ALG3, ANKRD40, APOE, ARF1, ARHGEF12, ASB13, ASIC3, ATF7IP, ATN1, ATP1B4, ATP5PF, ATP8A1, ATR, AVPR1A, B2M, BCAS2, BFAR, BFSP2, BIN1,
BLTP1, C14orf93, C6orf62, CACNA2D2, CACNG5, CAVIN1, CCDC33, CCHCR1, CCL25, CDKAL1, CEP104, CEP152, CEP41, CFAP46, CHAF1B, CHTOP, CIAO1, CKS2, CLCN3, CLEC1B, COLEC10, COLQ, CYLD, CYP2U1, DDX28,
DDX31, DDX49, DEAF1, DFFB, DGUOK, DHODH, DLX4, DMAC2L, DNAJC16, DNPEP, DOP1A, DPM2, DRC3, DUSP2, DYRK4, EAPP, EBNA1BP2, ECI2, EEF1AKMT2, ELAC1, ELOA2, ERBB3, ETAA1, ETS1, EXOC7,
F2RL2, F7, FAAP24, FAM120C, FAM168B, FASTKD2, FBXO11, FGF20, FGF22, FRAT2, FSCN2, FSTL3, GABRA6, GALR2, GEMIN6, GFOD2, GFPT1, GIN1, GNA11, GNAT2, GNL3LP1, GPR176, GPR6, GRIA1, GRIK3,
H2BC15, H4C8, H6PD, HACL2, HERC3, HLA-C, HNRNPDL, HNRNPM, HS3ST3B1, HSD17B6, HSPBAP1, HTR2C, IDH3A, IFI44L, IGF2BP2, IL10RB, IL22, INPP4A, IRX4, ITIH4, KAZN, KCNJ10, KIR2DS4, KL, KLHL12,
KRT34, KRT35, LATS1, LECT2, LGALS13, LGMN, LINC00312, LINC00588, LMO7, LOC100093698, LOC100127972, LOC100506162, LOC100507164, LOC57399, LPAL2, LYL1, MAS1, MBD5, MBTD1, MC5R, MCPH1, MED17, MED18, METTL25B, MINDY2,
MIR600HG, MPIG6B, MRPS12, MS4A4A, MSL3, MTNR1A, MTSS2, MXRA8, MYC, MYLK3, NAA10, NAT9, NCF4, NCOA2, NDST1, NDUFAF4, NGF, NME1, NOL3, NOP16, NPHP4, NPVF, NR2C2, NUDT7, OGFRL1,
OR11A1, OR12D3, OR2S2, PABPC1, PALB2, PALS2, PARP1, PARVB, PCDHGA1, PDCD6, PHLPP1, PI4K2A, PITPNB, PKNOX1, PLCB1, PLCH1, PLG, PNPLA4, PNPO, PNRC1, POLG2, PON1, PPP2R2B, PRCC, PRELP,
PRMT2, PRMT5, PRMT7, PRPF39, PSKH1, PSMA2, PSMD12, PSMD7, PSMD9, PTPA, QTGAL, RAF1, RALGDS, RASSF2, RBM12B, RBM3, REST, RFX1, RFXAP, RHBDF1, RMI1, RNASET2, RNF13, RNF220, RPL4,
RPS6KA6, RREB1, RRP9, RTRAF, SAP30, SCMH1, SCUBE3, SECISBP2L, SERBP1, SERPINB10, SETDB1, SH3BP4, SIGLEC6, SIRT5, SLC19A4P, SLC1A7, SLC2A9, SLC35A5, SLCO1B1, SMARCA2, SMARCA4, SNHG20, SORBS1, SPACA1, SPAG5,
SPATA31F2P, SPATA6L, SPN, SPOCK2, SRSF3, SS18L2, ST8SIA4, STX10, TACR1, TAF1, TAF12, TASP1, TLR2, TMEM183A, TNF, TNKS, TNS4, TRA2B, TRAP1, TRHR, TRIM27, TRPC7, TSR3, TTC13, TTC21B,
TTC33, TWNK, TXLNA, UBC, UBFD1, UBL4A, UFM1, URB1, VGLL3, WDR33, WIZ, WNT7A, YKT6, ZFPL1, ZIC1, ZMYM2, ZMYM3, ZNF224, ZNF263, ZNF430, ZNF493, ZNF764, ZNF8, ZSWIM1, ZZZ3

Down-regulated or lower (300):
IL3RA, GHSR, SEMA4F, CMTR1, SARS2, NCF1C, DCPH1, ATOSB, HEBP1, ATP6V0D1, CYP26B1, ULK1, CACNB3, BZW2, ZNF212, PITX3, ZFP69B, BBS9, DEPDC5, GSTM2, RBM12B-AS1, OGA, RAX, SSTR3, TRAFD1,
CST6, HNF1A, OPRD1, UTP3, SPG11, LOC100128640, MINDY1, CSN2, TMEM74B, ACVR1B, PRCP, GHRHR, SLC6A2, TNFRSF4, DDAH1, KIF5C, RAB7A, RND3, EXT2, NCOR1, HAUS6, ECHDC3, SNCB, C10orf88, UNC13A,
FAM13B, PTPN1, BTN2A3P, GPR135, PUS7, PMS2P3, SCPEP1, ADAMTS7, ZSCAN5A, RHBG, ADAM20, POM121L9P, SNTA1, EPS15, IL33, PAK5, WDR55, ALS2CL, AAGAB, ZSCAN18, FIG4, KPNA6, NCOR2, C11orf58, CAMK1,
CACNA2D1, PPY2P, LAMTOR2, HOXD9, IGSF1, TMEM184B, NCOA6, CPNE6, CPLX2, PGK2, TBX1, SCAND2P, RPH3A, GFRA2, BAIAP3, RAD54B, CHD7, JUNB, HAND2, CNPY2, HLA-DRB6, ARL2BP, CABP1, PRKAR1B, SOBP,
ADAM30, FDFT1, KCNJ1, LIMK1, SCN2B, GMEB2, ZKSCAN3, TTC9, LGALS9, ACSL1, RBM17, DGKQ, ITPK1, SYN1, RING1, BTRC, LBX1, NR0B1, AIPL1, CNTFR, TFDP2, CYREN, FHL5, IGLV6-57, BCL2,
AOC3, SLC11A2, PPP1R17, DSTN, KRT37, NCKAP1, CELF3, COPS3, DLGAP4, ACTR10, VDAC3, FAM89B, PNP, BCAP29, CPNE7, ADCYAP1, DDX50, POLM, SQSTM1, BTNL3, TAOK2, KIAA1661, PARP4, IQSEC2, NSL1,
FGD1, AREL1, HLA-DQB2, TYW1, RDH5, COL5A3, CACNA1H, GABRA1, SLC50A1, CLSTN3, SNRNP25, GRN, PLXNA1, ZMYND11, PTPRN, RPL7A, SPON1, KMO, RETN, CRHR2, ATXN8OS, PARM1, PBX2, MAPK8IP2, ALX3,
EPB41L1, CAMK1G, TMEM106C, HAUS7, PHC1, TRIM33, TPCN1, ROBO3, CLCC1, TOM1, H3C12, TONSL, NPFF, DVL2, IL1RAPL1, TOX4, ZC3H3, DPY19L1, RIMS2, ZGPAT, H2AP, SRPK2, RND1, NPAS2, NALF2,
RAB36, IRAK3, ITGA5, SEC14L1, HDAC9, SF3B3, DERA, TMEM147, SLC22A13, CLDN4, MUC8, USO1, TMCC1, SH3BP1, ELF1, NCKAP1L, PRDM16, GRIN2C, GABRB3, STIM1, RXRG, CREB5, STXBP6, COQ6, AGL,
ERC2-IT1, PKLR, ATF5, FBXO3, HAND1, CRNKL1, MMP24, IFNA6, PACSIN2, DMPK, OR3A2, PIP4K2C, ATP6V0C, MMRN2, STS, DAGLA, TNR, FANCE, RAB6B, GCC2, SPANXC, ATP6AP2, DNAJC13, USP32, SPRED2,
SCNN1G, IRAG2, CHRNA4, GRWD1, KCNH1, TCP11, NEUROD2, NUP93, L1CAM, MAN1A2, RFX3, ADCY8, HECW1, CAND2, KYAT3, DLD, GPR153, PPFIA3, EIF1B, OR52A1, CDKL5, USP46, AMT, DOC2B, TMEM151B,
PRPF18, PIWIL2, NPTN, IFNAR2, WRN, NPR2, SIGLEC7, HEYL, DLX6, CRMP1, TP53BP2, ELOVL5, SLC19A3, NDST4, DLGAP2, CNGB1, ORC5, SIK2, MID1IP1, ZDHHC17, GNAT1, ADI1, POLR2B, LZTR1, VPS8
